# LJP006 BT20 3H-geldanamycin-0.37

Organism: Homo sapiens
Source: Enrichr library LINCS L1000 Chem Pert
Set type: genes differentially expressed after treatment with a drug or compound
Resource: https://clue.io/

Up-regulated or higher (20):
- HSPA6 (heat shock protein family A (Hsp70) member 6)
- XBP1 (X-box binding protein 1)
- DNAJB9 (DnaJ heat shock protein family (Hsp40) member B9)
- HSPA8 (heat shock protein family A (Hsp70) member 8)
- IRF8 (interferon regulatory factor 8)
- HSP90AB1 (heat shock protein 90 alpha family class B member 1)
- CRELD2 (CRELD disulfide isomerase 2)
- DNAJB1 (DnaJ heat shock protein family (Hsp40) member B1)
- HSP90B1 (heat shock protein 90 beta family member 1)
- HERPUD1 (homocysteine inducible ER protein with ubiquitin like domain 1)
- RETREG1 (reticulophagy regulator 1)
- BCL2 (BCL2 apoptosis regulator)
- MAOB (monoamine oxidase B)
- ASCL1 (achaete-scute family bHLH transcription factor 1)
- CSTA (cystatin A)
- TES (testin LIM domain protein)
- MSMB (microseminoprotein beta)
- BAG3 (BAG cochaperone 3)
- HSPA5 (heat shock protein family A (Hsp70) member 5)
- MANF (mesencephalic astrocyte derived neurotrophic factor)

Down-regulated or lower (17):
HES1 EMP1 BGN ATP5ME MAFB CCN3 POSTN S100A11 F2RL1 CCND2 STUB1 ARL4C RPS4Y1 CASP1 TMEM158 CPE VCAN
